Organism: Rattus norvegicus
Source: Enrichr library TG GATES 2020
Set type: genes differentially expressed in rat or human cells and tissues after a compound
Resource: https://toxico.nibiohn.go.jp/english/

Genes (103):
Mest Cxcl13 Nutf2 Ppm1k Herpud1 Bdh2 Zfp354a Rnf144b Nrip1 BCL2A1A Cxcl9 Lss Dipk2a Cdca8 Spink1 Hnrnpa1 Wfdc2 Clec2d2l2 Dhx58 Slc25a32 Synpo Mfsd2a Cdc42ep4 Tirap Tent5c
Jun Proser2 Fnip2 Slc2a5 Gck Rtp3 Tmed3 Nfe2l2 LOC102554026 LOC102553917 Cldn25 Pycard Edem1 Bcl6b ALDR5 Ddhd1 Cry1 Sgf29 Phldb2 Lpin1 Agxt2 Tsc22d3 Pilra Cdc42ep3 Ltbp4
Top2a Rfx4 Uqcc6 Gpt Zfp189 Lrig3 Ip6k2 Lmnb1 Nectin2 Shld2 Zmym5 Ier5 Exph5 Foxh1 Ifitm3 Hspa1a Gskip Tubb5 Ammecr1l Rgs3 IRGM1 Myc Alox15 Cish Kif20b
Nr0b2 Egr1 Ttk Impa2 Tk1 Prkab1 Exosc3 Clec4a2 Mcm6 Enc1 Fkbp5 Cacna1f Alas1 Cidea Nedd9 Rasgef1b Spring1 Fabp7 Rtn4 Pmepa1 Aurkb Pdk4 Nfil3 Clca2 Crot
Il6r Hes1 Pdp2

Set: 3d PH
